Gene set: CPC013 PC3 24H-s1175-10.0
Species: Homo sapiens
Database: Enrichr library LINCS L1000 Chem Pert
Set type: genes differentially expressed after treatment with a drug or compound
Resource: https://clue.io/

Up-regulated or higher (31):
- DICER1 (dicer 1, ribonuclease III)
- CAPNS1 (calpain small subunit 1)
- TADA3 (transcriptional adaptor 3)
- NREP (neuronal regeneration related protein)
- ABHD2 (abhydrolase domain containing 2, acylglycerol lipase)
- PKP3 (plakophilin 3)
- KIFC3 (kinesin family member C3)
- GAR1 (GAR1 ribonucleoprotein)
- BMP7 (bone morphogenetic protein 7)
- ZNF586 (zinc finger protein 586)
- KCNK10 (potassium two pore domain channel subfamily K member 10)
- GAPDH (glyceraldehyde-3-phosphate dehydrogenase)
- REEP4 (receptor accessory protein 4)
- HADHA (hydroxyacyl-CoA dehydrogenase trifunctional multienzyme complex subunit alpha)
- IGHM (immunoglobulin heavy constant mu)
- JPT2 (Jupiter microtubule associated homolog 2)
- ERAP1 (endoplasmic reticulum aminopeptidase 1)
- PHGDH (phosphoglycerate dehydrogenase)
- TMEM267 (transmembrane protein 267)
- CAPRIN1 (cell cycle associated protein 1)
- GBX2 (gastrulation brain homeobox 2)
- DNTTIP2 (deoxynucleotidyltransferase terminal interacting protein 2)
- EIF4B (eukaryotic translation initiation factor 4B)
- SOX11 (SRY-box transcription factor 11)
- IL17RC (interleukin 17 receptor C)
- FOXJ2 (forkhead box J2)
- CHD5 (chromodomain helicase DNA binding protein 5)
- BSPRY (B-box and SPRY domain containing)
- MFNG (MFNG O-fucosylpeptide 3-beta-N-acetylglucosaminyltransferase)
- HSPH1 (heat shock protein family H (Hsp110) member 1)
- AAK1 (AP2 associated kinase 1)

Down-regulated or lower (28):
AAGAB ACKR1 ADAR AIRIM ANO10 APC2 ARHGAP32 ARHGAP33 BCKDHB BMP3 CARMIL1 CCND2 CHN2 CLEC7A CYP2A7 DLEC1 EIF5A GJB3 HBB HNRNPH3 KAZN KCNH6 NCK2 NRF1 PLK1
SH3BP5 SMC4 ZMIZ1
